Organism: Homo sapiens
Source: Harmonizome dataset Tahoe Therapeutics Tahoe 100M Perturbation Atlas
Set type: drug perturbation
Association: gene-drug perturbation associations by differential expression of gene following drug perturbation
Measurement: gene expression by RNA-seq

Increased expression (100):
IGFBP3, HILPDA, TAF1D, GOLGA4, ERRFI1, EIF1, MCL1, FMNL2, PABPC1, OSMR, MED13, TAS2R14, PHLDB2, HOOK2, SLC25A37, ITGB1, CHD1, DSCAM, SLC2A3, HDAC9, ITCH, SEPTIN2, AFF4, CEP250, SMYD3,
IGF2BP3, ELL2, CALR, MACF1, MSN, PALM2AKAP2, PTMA, ATXN2, NAP1L1, BASP1, RAB5A, HNRNPH1, UBR4, PRP4K, AKAP13, GAPDH, ANKRD17, UACA, CAPRIN2, CDCP1, RARS1, PPP6R3, PRKCE, MRE11, TRIP12,
TRPC4AP, SREK1, PICALM, ATM, AGAP1, HERC4, ITGA2, CLTC, HJURP, MAP3K2, GLS2, RBM39, RABGEF1, VMP1, SAMD4A, MYH9, ADM, VIM, EEF2, ATP13A3, CD2AP, RAP1B, WNK1, ANKRD28, LDHA,
ANKRD12, GOLT1B, SCFD1, MATR3, EIF4G2, ERC2, FBXL5, DNAAF9, SPTAN1, RB1CC1, RBMX, ABL1, SETD5, PAFAH1B1, HM13, FAM193A, MARK3, UBE2B, ATG7, PHF20, ARFGEF3, RPL9, CEP290, EPN2, AKAP8L

Decreased expression (100):
HSP90AA1 TPI1 ANXA2 POTEF TOP2A NUCKS1 IER3 AHNAK RPLP1 SMC4 DEK LGALS1 SYCP2 LOC112694756 CENPF IFIT2 MT2A TMEM123 CDK6 FMR1 NUP54 MARCKS CD55 KMT2A KIF23
CAV1 SBF2 GNAQ TNFAIP3 KNTC1 PGGT1B IFIH1 SENP6 RPL35A BZW2 MT1X DNAJC1 OASL CTDSPL NFE2L2 TUBA1B PFN1 RAD21 NCAPD2 ANLN RNF145 H3-3B RSBN1 IFRD1 TXNRD1
HSPB1 PLOD2 GPC6 PER1 DLGAP5 KHDRBS1 MAPKAP1 PAPOLA SMARCA5 NHLRC2 FAM3C CMTM6 ZFR PANX1 ASPM ARL6IP1 INVS CANX RPS19 BTN3A3 NAV2 SEMA4B SEMA3A PRC1 ABHD17B
PTPN12 SCLT1 MAPRE1 CKAP5 HIBADH CD164 UBQLN1 SMARCE1 AP2B1 TMED9 PDE8A ARF1 DOCK3 PCED1B BNIP2 RPS11 CKAP2 TCF12 UBB RPL18 LARP1 MKI67 MORF4L1 SRSF10 ZFP64

Set: Atazanavir (sulfate)_SW 1271
Atazanavir (sulfate) perturbation in SW 1271 cell line (Tahoe Therapeutics)
